Striatum Protein Module pM27 (White) PMID26900923
Homo sapiens, Enrichr library HDSigDB Human 2021

Study: PMID:26900923
Set type: gene signatures collected for Huntington's disease research
Resource: https://www.hdinhd.org/

Genes (67):
SGTA, THUMPD1, TBL1Y, TBL1X, MCUB, RCAN1, GPC5, PLEKHM2, TRIM9, SF3A2, PPP2R5B, SUMO1, MPV17, PREX2, TOM1L1, CCAR1, CACNA1A, RHOT2, ASPA, MIB1, VPS45, FADS1, CTSS, RPLP2, EFR3A,
ADD2, CYRIB, DAGLA, TTC39B, TBR1, DARS1, HACE1, PTPN11, SYNE1, DNAJC30, LNPK, MACROH2A1, CAMSAP2, PPP2R5D, SUCLA2, NEDD4L, DNAJC19, PTPRE, RAP1GAP2, PRKCG, PPP1R7, CRIP2, PGAM5, SCRN1, GRIP1,
LRRTM1, HAX1, STRN3, RB1CC1, CHD5, MAP3K5, GATAD2B, ENPP5, SNTB2, NSD1, MAT2B, TBC1D15, PCLO, SPOCK3, BRSK2, COPS2, GDE1
